Set: CPC013 A549 6H-h-5832-10.0
Species: Homo sapiens
Database: Enrichr library LINCS L1000 Chem Pert
Set type: genes differentially expressed after treatment with a drug or compound
Resource: https://clue.io/

Up-regulated or higher (61):
ADGRB1, ANXA11, AOAH, APOBEC3A, APOBR, ARHGAP25, ARL3, ARTN, ASCL1, ASGR2, ASIC2, ASPN, ATP5PD, ATP5PO, BAHD1, BAX, BCL2L10, BLNK, BLOC1S1, BRCA2, BTBD7, C5, CALD1, CALM1, CASKIN2,
CASP6, CD8B, CD93, CEACAM1, CENPC, CEP83, CYP1A2, DCAF7, DNAAF2, DNAH3, DOCK9, DPH2, DRAM1, ECD, EPHB1, ERAP1, ERG, FGFR2, FOSL1, FPGS, GBE1, GHRHR, HESX1, HLA-DMA, HLF,
HNRNPH2, IPO13, LINC01565, MAN2B1, NMT1, PPIL2, RAB27A, RBM48, SLC25A46, SPATA6, TMEM94

Down-regulated or lower (106):
- KNOP1 (lysine rich nucleolar protein 1)
- WSB2 (WD repeat and SOCS box containing 2)
- RREB1 (ras responsive element binding protein 1)
- BNIP3 (BCL2 interacting protein 3)
- CXCR5 (C-X-C motif chemokine receptor 5)
- CD7 (CD7 molecule)
- SOX11 (SRY-box transcription factor 11)
- ITSN1 (intersectin 1)
- CTNNA1 (catenin alpha 1)
- TBP (TATA-box binding protein)
- GAPDH (glyceraldehyde-3-phosphate dehydrogenase)
- KLHL26 (kelch like family member 26)
- MCUR1 (mitochondrial calcium uniporter regulator 1)
- NUSAP1 (nucleolar and spindle associated protein 1)
- DTNA (dystrobrevin alpha)
- GPD2 (glycerol-3-phosphate dehydrogenase 2)
- ADCY9 (adenylate cyclase 9)
- KCNK5 (potassium two pore domain channel subfamily K member 5)
- ECPAS (Ecm29 proteasome adaptor and scaffold)
- TCFL5 (transcription factor like 5)
- NRP1 (neuropilin 1)
- IL13RA1 (interleukin 13 receptor subunit alpha 1)
- BIRC5 (baculoviral IAP repeat containing 5)
- APC2 (APC regulator of Wnt signaling pathway 2)
- IBTK (inhibitor of Bruton tyrosine kinase)
- TM6SF1 (transmembrane 6 superfamily member 1)
- KIF5C (kinesin family member 5C)
- IGFBP2 (insulin like growth factor binding protein 2)
- RAB11FIP2 (RAB11 family interacting protein 2)
- CDK7 (cyclin dependent kinase 7)
- HAVCR1 (hepatitis A virus cellular receptor 1)
- TCF12 (transcription factor 12)
- EDA2R (ectodysplasin A2 receptor)
- KLK13 (kallikrein related peptidase 13)
- DPY19L2P2 (DPY19L2 pseudogene 2)
- LMO4 (LIM domain only 4)
- IER3IP1 (immediate early response 3 interacting protein 1)
- DTNB (dystrobrevin beta)
- REEP4 (receptor accessory protein 4)
- KCNK7 (potassium two pore domain channel subfamily K member 7)
- ATF1 (activating transcription factor 1)
- ALOX5AP (arachidonate 5-lipoxygenase activating protein)
- PTPN21 (protein tyrosine phosphatase non-receptor type 21)
- RPL18 (ribosomal protein L18)
- BLK (BLK proto-oncogene, Src family tyrosine kinase)
- B4GALT4 (beta-1,4-galactosyltransferase 4)
- RASGRF1 (Ras protein specific guanine nucleotide releasing factor 1)
- CRK (CRK proto-oncogene, adaptor protein)
- ITGA8 (integrin subunit alpha 8)
- IL27RA (interleukin 27 receptor subunit alpha)
- NPEPL1 (aminopeptidase like 1)
- AGXT (alanine--glyoxylate aminotransferase)
- NFKBIE (NFKB inhibitor epsilon)
- AQP9 (aquaporin 9)
- USP7 (ubiquitin specific peptidase 7)
- OPRM1 (opioid receptor mu 1)
- NR0B2 (nuclear receptor subfamily 0 group B member 2)
- DLEC1 (DLEC1 cilia and flagella associated protein)
- PRDM5 (PR/SET domain 5)
- IFNA2 (interferon alpha 2)
- FAH (fumarylacetoacetate hydrolase)
- PPIA (peptidylprolyl isomerase A)
- PKLR (pyruvate kinase L/R)
- CUL9 (cullin 9)
- BIRC3 (baculoviral IAP repeat containing 3)
- ZNF473 (zinc finger protein 473)
- ADARB1 (adenosine deaminase RNA specific B1)
- NPRL3 (NPR3 like, GATOR1 complex subunit)
- NRF1 (nuclear respiratory factor 1)
- LAMB4 (laminin subunit beta 4)
- DECR2 (2,4-dienoyl-CoA reductase 2)
- LPCAT4 (lysophosphatidylcholine acyltransferase 4)
- IGF1R (insulin like growth factor 1 receptor)
- L1CAM (L1 cell adhesion molecule)
- APOA1 (apolipoprotein A1)
- SLC26A1 (solute carrier family 26 member 1)
- PTPN22 (protein tyrosine phosphatase non-receptor type 22)
- NR0B1 (nuclear receptor subfamily 0 group B member 1)
- SNTB2 (syntrophin beta 2)
- MTA2 (metastasis associated 1 family member 2)
- WNT7A (Wnt family member 7A)
- TMT1A (thiol methyltransferase 1A)
- NTRK2 (neurotrophic receptor tyrosine kinase 2)
- RRAGA (Ras related GTP binding A)
- CYP2A7P1 (cytochrome P450 family 2 subfamily A member 7 pseudogene 1)
- MAGOHB (mago homolog B, exon junction complex subunit)
- OR2W1 (olfactory receptor family 2 subfamily W member 1)
- PDIA6 (protein disulfide isomerase family A member 6)
- ITGB5 (integrin subunit beta 5)
- HNRNPL (heterogeneous nuclear ribonucleoprotein L)
- WDR7 (WD repeat domain 7)
- CDC42 (cell division cycle 42)
- ARL2BP (ARF like GTPase 2 binding protein)
- CCDC25 (coiled-coil domain containing 25)
- FAM153A (family with sequence similarity 153 member A)
- RB1 (RB transcriptional corepressor 1)
- PPFIBP2 (PPFIB scaffold protein 2)
- ANO10 (anoctamin 10)
- RGS5 (regulator of G protein signaling 5)
- LDB3 (LIM domain binding 3)
- SOS2 (SOS Ras/Rho guanine nucleotide exchange factor 2)
- PGRMC1 (progesterone receptor membrane component 1)
- BMP3 (bone morphogenetic protein 3)
- DKK3 (dickkopf Wnt signaling pathway inhibitor 3)
- IGFBP1 (insulin like growth factor binding protein 1)
- ACKR4 (atypical chemokine receptor 4)
